Organism: Homo sapiens
Source: BioGRID ORCS
Library: CRISPRi (Weissman, 2014) (CRISPRi, inhibition, dCas9-KRAB)
Format: Pool, negative selection
Genes scored: 15976
Analysis: Log2 Fold Change (L2FC)
Hit criterion: Score.1 (Gamma (normalized log2e/t)) <= -0.1
Study: Gilbert LA (2014), PMID 25307932

Hits (1344):
POLR1D, ATF5, CENPI, SEM1, POLR2H, LSM6, WDR5, HJURP, PDCD11, ZC3H8, MIS18A, GINS1, GEMIN5, NOP2, TANGO6, MTHFD1, RPL26, CENPA, ANAPC4, MED7, AURKB, MED30, TREX2, MED21, RPAP2,
NUP62, LSM2, CAD, GATA1, HAUS5, ESPL1, COPB2, CLNS1A, SPC25, PHB2, LSM5, PMF1-BGLAP, RPP40, RPL31, PRPF8, HEATR1, AARS1, NEDD1, UTP3, MCM2, ATP6V1A, FCF1, RFC3, MYBBP1A, CDC20,
POLR1F, PFDN2, RPL39, NUP58, C12orf60, PAF1, ORC5, PWP2, NAA38, HSD17B10, HSPE1-MOB4, TUBG1, NUDT21, HAUS7, RBMX2, SNRPD1, UTP6, RPL21, RIOK2, RPL19, SNRPF, NOL6, CENPC, PSMA3, POLR1E,
RPS4X, PNPT1, RRP12, RUVBL1, NRDE2, TCP1, DNAJC19, CCT2, TTK, EIF2B3, MRPS2, RPL17, TTC27, RPS27, NOC3L, MCM6, SUPT6H, DBR1, DSN1, KIF23, DYNC1I2, RPL9, SAMM50, DYNLRB1, SEC61A1,
IMMT, RPS13, PRELID3B, BMS1, COPB1, METTL16, TICRR, CHAF1B, TSR2, WDR75, RPL36, CENPE, UTP15, SRRT, SNW1, ESF1, RBM28, SUPV3L1, EIF3A, TARS2, TPX2, POP5, PRPF19, TTC1, MNAT1,
MIS12, EFTUD2, POLR2G, INTS8, RPS20, VARS2, RPL6, ATR, SARS1, CHMP6, IPO13, NBAS, MRPS33, MRPL39, HAUS1, RMP64, ATP5F1B, CDC5L, PRPF3, XRCC6, COX11, RABGGTB, RPA2, TTI1, MED11,
NCBP2, TBCD, WBP11, MIS18BP1, ECT2, NVL, AQR, SMN1, GART, CASP8AP2, VPS54, PHB1, IARS2, THG1L, MRPS5, CENPT, TRMT10C, DHX8, DHX16, BUD13, RPL10A, SMN2, ADSL, USP39, DDX27,
RPS19BP1, CCDC174, OGDH, HSD17B12, FBL, CCT4, UTP20, COPZ1, PLRG1, PSMC4, CWC15, KANSL2, EIF3G, RACGAP1, POLR1G, SMC2, INTS4, WDR3, EIF4E, POLG2, LTV1, NUF2, VARS1, EIF2B4, HMGCS1,
TAF8, SPC24, NPAT, SDAD1, POLR2I, DDX56, EIF3F, WDR33, TOP2A, RPS27A, CSTF1, GTF2B, GBF1, POLR2A, CCT3, ATP6V1B2, DNAJA3, TXN, UBA1, CCT6A, INCENP, RPL27A, RPL14, MFAP1, CPSF2,
SCFD1, NMD3, ARCN1, RCL1, SNRPB, CHMP3, SRBD1, LDB1, DCTN3, GPN2, NIFK, TRAPPC5, RPS23, MVD, MED18, GNE, MYBL2, DDX54, VPS35, EXOC4, CPSF1, RPS15A, MED12, EIF3E, PSMA1,
EEF2, INTS9, ANAPC5, NSRP1, SUPT5H, SMC1A, MRPL17, RPS24, PRPF4, SRSF1, RPL15, NUP205, RPS29, EFL1, NLE1, DERL2, GATB, HAUS4, NOP10, CSE1L, NOL11, TCERG1, OXA1L, CHAF1A, DHX15,
RBMX, AAMP, MED19, SEC13, EIF6, RPL4, HSPA9, RTRAF, BCAS2, BCCIP, REXO2, PSMA5, NUP93, COPS6, RTCB, PSMD7, DONSON, RPS6, WDR43, ATP6V1C1, NDUFAF5, XRCC5, RRS1, SNRNP48, MMS22L,
RPAP1, NDUFAB1, NUP160, RPL7A, CWC22, NKAP, DDX24, TIMELESS, SCO1, RPS14, RPL12, POLA1, DARS1, PSMD4, LTO1, ACTR10, METAP2, EIF3H, DYNC1H1, ZCCHC9, RPL38, KCTD10, MICOS10-NBL1, RPL30, MRPL35,
SGO1, CDCA8, RBM8A, FARSA, PARS2, INTS3, PABPN1, CDC27, MED17, RNF113A, NUP54, RPL10, EIF4G1, ZMAT2, EBNA1BP2, TUBGCP3, TUBGCP5, IMPDH2, VPS29, DDX23, KNL1, MTOR, RPL27, UBA3, PRPF18,
CDC16, TAF2, TSEN2, MED10, MRPL22, CLTC, CIT, EXOSC2, MICOS10, COG3, CENPP, RPLP2, TUBGCP4, EIF2B2, MRPS27, PES1, MRPL10, MTPAP, EXOSC3, ZNHIT6, MED27, BUB3, DNTTIP2, EMG1, WDR36,
CMAS, EIF2B5, MRPL24, ASCC3, MCM3, TAF1, ATP1A1, SPDL1, FIS1, RPL23, WDR70, DLST, GTF2H4, SRFBP1, RPL34, MRPS14, PSMD6, SNRNP200, PNISR, VPS13D, UTP4, PMPCB, DUT, THOC7, SMU1,
RFC5, MCM4, MRPL19, MRPL34, CTNNBL1, CHMP2A, FDPS, GNL2, SPOUT1, SPCS3, DNAJC17, SSBP1, NAT10, RPP30, PSMC1, RPA1, CDC26, FIP1L1, NUBP1, POLD3, BNIP1, LLGL2, DHODH, FARSB, UMPS,
NOL8, CDC73, CARF, GFER, RFC4, EXOSC5, MARS2, PSMA7, RPL32, NOP58, MRPS9, EIF4G2, RPL11, GTPBP4, GNPAT, NIP7, TONSL, BIRC5, RPS18, TAMM41, RRN3, EEF1G, NUDC, DKC1, CCDC157,
PSMD1, SNRPG, RPTOR, RRM2, CLSPN, CEP192, MED22, FTSJ3, CTDP1, DNA2, GPN3, RPL3, CDC23, SKIC2, EFR3A, SF3B2, FSAF1, RPLP1, NAE1, RAD51, PHF5A, NDUFA1, EXOSC6, MED1, MED14,
POLR2B, SEH1L, DDX21, RBM22, TP53I11, ACTL6A, ZNF574, BDP1, NAA25, EIF5B, DMAP1, XRN2, MCM10, RPS5, PMF1, POLR2K, SLC25A27, RPL5, MRPS18A, MRPS35, RPL8, RPL28, MPHOSPH6, PSMC2, TRAPPC11,
CPSF6, BCS1L, AURKA, EIF3M, HBS1L, CCT7, DICER1, ABCB7, PPIE, RTF1, FAM50A, HAUS3, SAP18, NEDD8, ANAPC13, PSMA4, ATP5MJ, MZT1, MRPL33, DCTN1, GTF3C3, U2AF1, ATXN10, GEMIN4, SNRNP70,
PAXBP1, RHOQ, COPS4, GAR1, NSMCE3, SMNDC1, TBCB, CDC40, PPWD1, LOXL2, PTTG1, DDX52, CDK1, NOL9, MRPS21, PRPF6, COPS2, POLE2, TRMT5, MASTL, RARS2, CENATAC, AARS2, SLIRP-OT1, RPS26,
RPL37, ACTA1, MRPS11, HAUS8, KPNB1, SURF4, NSF, RPS7, RPL24, SDHC, EIF3D, DLGAP4, RPS19, GNL3L, MEF2A, SACS, QARS1, POLE, MRPL43, LIAS, RARS1, PSMB5, NSMCE1, CINP, LEO1,
TIMM23, WDR55, CSTF3, TAF1A, SSX2IP, PDRG1, SF3B5, PSMG4, SF3A1, VPS72, TTC4, IMP3, LAS1L, IK, RRM1, NFE2L1, RASL10B, BORA, KRR1, RPF1, RPAP3, MRPS15, TRPM7, MED9, IARS1,
TCOF1, RPS10-NUDT3, TEX10, RPSA, PGK1, TUBB, SPAG7, RAN, CKAP5, KIF24, FH, ATP5F1A, SF3B1, PSMD8, XAB2, DHX37, PSMB6, RBM14, SNIP1, CHCHD4, TM6SF1, EPRS1, RRP9, EPHB4, LARS1,
PAM16, NMNAT1, RBFA, MRPL37, LYL1, CACTIN, MRPS28, STX18, ZNF511, CARS1, YTHDC1, RPA3, RIPOR1, NGDN, RCC1, BMP2K, RPL13, SNRPE, UBA52, ATP5PB, CHERP, RINT1, GINS4, COX16, METTL21A,
ELP4, TMEM121, C3orf70, MRPL57, RBM25, KCNJ5-AS1, ATP6V1G1, NOL10, ZNF623, EIF3B, DTL, DDX18, RAE1, COPA, UBN1, RPL35A, SMC3, RRAGB, GET3, TBCE, POLD2, HSPA8, GPN1, ARL2, NRF1,
PSMC6, SLC35G2, GEMIN8, ATP5MK, PSMB7, PPCS, RBX1, NOC2L, NRSN1, CYB5B, SNRPD3, PREB, MRPL46, FAU, NOPCHAP1, MRPL36, RPS3, MED24, PPAT, EBF4, CPEB1, IQUB, POLN, CNKSR1, NAA20,
PLXNA3, DPCD, SNAPC1, GAB2, EXOSC9, BUB1B, CCT8, ATP6AP1, FBXO5, FASTKD4, AFG3L2, PNN, MTRES1, FBXO28, SLC35A1, RPL36A-HNRNPH2, DDX47, SSRP1, SRSF3, POLR2F, RPL18A, SLC7A1, TUBB8, STAT5B, STXBP4,
DCTN2, RPL36A, NUTF2, WDR77, CENPK, PPAN, DDX51, BTF3, TIMM9, PTPN3, IGFBP1, MRPS10, UTP25, POLR3A, SLC25A10, MARS1, NOLC1, TTI2, PTCD1, USP9X, LUC7L3, TIMM23B, ADPRM, MRPL18, RBBP8,
RPLP0, NDUFA2, RABGGTA, SLC7A6OS, PLK1, MTBP, RPL35, DFFA, RBM17, RPS28, CARD11, PWP1, NAMPT, CENPM, ZMAT5, COX5A, AFG2A, EXOSC4, CEP152, POLR1C, SEC22B, HARS2, WDR74, PRIM2, PNO1,
MT1E, TGIF2, KIF11, RPS9, C15orf62, FCHO1, NUCLEOLIN, GABRP, NUP85, MAT2A, RBBP4, GFI1B, ACAP1, PTCD3, MRPL11, SOS1, TIPIN, FAM184A, DCTN4, LONP1, BORCS6, MED31, VPS53, COPS5, CAMLG,
CEBPG, MTREX, MRPS23, MRPL3, FAM32A, SART1, ILF3, RPS3A, EIF4A3, NDUFS3, HK1, USE1, EIF3C, POLRMT, UNC119, INTS5, ARHGEF16, SART3, OGFOD1, DLK2, MRPL16, HAUS2, SMARCA4, FOLR3, MED28,
NUP43, POLR2D, CAPZB, APOOL, KHNYN, ANKIB1, ZDHHC18, PSMD12, PPAN-P2RY11, VPS4A, EIF3I, GOLT1B, RRP7A, HUS1, SKA3, CENPW, GGT6, TACC3, DROSHA, CEP63, NHSL3, PSMA2, COX6C, MBTPS2, MED16,
ABCE1, ELF3, MAX, MSI1, OPTN, ELK1, EPHA5, ZWINT, TPP2, RPS2, OIP5, COG8, NUDCD3, MRPL50, COL9A2, PTPDC1, DCUN1D1, SF3B3, VPS28, ZBTB37, IPO7, PAFAH1B1, KIF14, MFHAS1, TXNL4B,
DHX29, PFAS, PRP4K, IL15RA, ACTG2, SDHB, MTERF3, LRRC32, GRIA4, RBM19, SYS1, CFDP1, TIMM22, RAB23, SLC25A42, LSM4, CNOT1, EPB41, INSIG2, MED29, PSME3, MRPS25, FNDC11, KARS1, MRPL13,
MRPS16, GPT2, MRPL32, ABCB10, MAGOH, PPP1R1B, HSPA5, KATNBL1, CLPTM1, EXOSC10, EML3, PMS2, COX7C, RNGTT, MRPL14, POLR3B, MRPL27, TRIM16L, SCYL1, GPKOW, AMZ1, KBTBD11, RPS10, SNX21, PDCD7,
ETV4, TOMM22, CWF19L2, POLR1H, DOHH, HNRNPC, DLD, EIF4A1, PDSS2, TTF1, AP2M1, ANAPC10, POLR1A, ELAVL1, RPP38, LAMA3, SKIC8, NACA, COX8A, DHX36, SUGT1, SF3B6, TAF1C, ZC3H18, NDUFA8,
EIF3CL, STIL, ZNF830, WARS2, SFXN1, ILF2, SIRPA, MRPS30, SDE2, PPP2R2A, TBC1D31, ZNF274, CTNNBIP1, SNRPC, ROMO1, SLC39A9, SALL3, HAUS6, EIF1AX, GTF2E1, GEMIN2, ZNF84, ATP5ME, SYVN1, TBCA,
SBK1, PPP1R13L, ERH, SURF6, INTS11, TXNL4A, PSMG3, PMVK, COPE, PPP2R1A, UXT, NCAPD2, ISY1-RAB43, CYCS, NUFIP1, PGD, DPH6, LSM12, ZW10, TRA2B, GTF3A, ETF1, H4C1, MRPL55, RPL7L1,
SFPQ, PSMB1, NOP53, PSPH, SAE1, WDR7, BEST4, RPF2, RPS21, MARCHF4, MRPS17, POLR2L, WEE1, UBA2, MACROH2A1, HTATSF1, LARS2, DMBX1, ATP5MF, RNF166, UQCC3, ATP5F1E, ELAC2, LAMB1, ARGLU1,
CHDH, SRP19, PIWIL1, UNC45A, KCNQ5, SMURF2, PITRM1, CDK12, TIMM44, ELAVL3, GTF3C2, PRPF38A, RSL1D1, CTR9, AATF, CARS2, LIN52, MINK1, POLG, RNPC3, RNF20, WDR48, CCNK, NDUFB2, PRIM1,
ELP5, TRRAP, USPL1, HCCS, FKBP10, GTF2H1, GAD2, PIP4K2C, WLS, SCYL2, NDUFB4, PUF60, KIN, GTF3C1, SLC30A1, MCRIP2, DCAF7, HYPK, BET1, DUSP14, DNER, BUB1, SLC29A4, ZKSCAN4, NAA50,
CNOT3, GNL3, PSMD11, WRAP53, METTL4, MAK16, TMEM39B, LSM3, OPA1, ATP2C1, KLHL12, ARHGAP19, TUBGCP2, ADCY3, H2AC20, THOC5, NSMCE4A, ACTR6, NSL1, ZNF768, UQCRB, UBAP1, HS6ST3, EHMT1, PTCRA,
MIOS, CEP295, ACADL, CPSF3, NDUFS8, KCTD3, FKBP15, POLD1, AP2S1, UBL5, UCK2, ZNF317, MRPL15, DDB1, NDUFB1, NDUFA9, GMIP, KRI1, KLHL15, ZNF622, DPH1, MALSU1, STX17, RPS17, DHDDS,
TAFAZZIN, TRNT1, RANGAP1, SON, MRPS18B, EIF5A, EDN2, MTHFD2, CCDC17, OPLAH, RPS11, NANOS1, GIT2, FAM219B, SLC35G5, NAA15, SLC17A5, IL4R, COA3, RNF19A, PRMT5, BLM, MRPS31, CYP20A1, BOD1L1,
MAPKAP1, DYRK1B, IDI1, DOT1L, FBXO48, NHP2, MRPS22, INKA1, TAF7, SLF1, CCDC86, GNG4, USP14, CHEK1, SRSF7, ADSS2, MDN1, RASGRP1, MRPL42, GINS3, MAGEB10, MRPL58, SH3BGRL2, ABLIM3, LAMTOR3,
ARIH1, DMAC1, CTAG1B, CFD, POU3F1, FLII, EMSY, EXOSC8, MAGEA11, AHCY, TRAPPC1, PSMC3, CPSF4, COQ2, TFB1M, PEBP4, XPO1, DCAF10, IGSF3, TMEM258, TASOR, FBXL7, PELP1, NCOR1, CCDC71,
SCN4A, MOB4, CREG1, HSPD1, PSMA6, NDRG3, POMP, ZCWPW2, ALYREF, KPNA6, STPG2, RPS16, MCM3AP, LSM7, AGAP6, CD160, F13A1, SLC25A3, KDM1A, MRPS12, TLK2, HSCB, GABBR1, FBXO8, DDX46,
RTN4R, NDUFV2, EIF2S3, TNFSF9, TPPP, ZNF335, RPL13A, COX10, KAT6B, ATP5MF-PTCD1, DPY30, AK1, HNRNPH1, NFYC, CCDC88A, RRP36, THOC1, ECEL1, GSK3A, STRN4, ADCY4, DAP3, BOLA2B, BOLA2, SSB,
ARMC8, ADAT2, LIMS2, DDX10, PAK1IP1, TSLIG3B, APOC3, ROPN1L, ARHGAP6, PGAP1, ZFTA, ACTR8, PDLIM5, SERPING1, PCBD1, EXOC2, RNASEK, NELFE, MSTO1, MTMR1, TRAPPC2, ATP5PO, ALG13, WDR24, TIMM50,
INPPL1, BCAP29, TOPBP1, ECHDC1, PET117, NPDC1, HPCAL4, XPR1, PIK3R5, WNT2B, SYNJ2, EMC2, TPST1, BCAN, ZFP64, BCAM, PAK4, SLC35D3, RFC1, ZNF195, PHF8, ACYP2, FAF1, TRNAU1AP, MPZL1,
TERF2, DIS3, NTNG1, SMC5, OSGEP, DDOST, NPAS3, TGFBR1, LCOR, CCDC121, TMEM242, NECTIN2, RUVBL2, FHIP2B, NCBP1, CENPO, SNAPC2, MICU3, GTF2A1, MED23, CNOT12, NOL12, METTL17, SEC61G, NFYB,
RWDD2A, PRSS12, CCDC169-SOHLH2, TM2D2, CTCF, KLHL17, HERC1, RPS15, ADAMTS2, NMNAT3, FARS2, H3-4, PALD1, SLC29A1, NUDT4, SLC1A2, KIF20A, RPRD1A, LIMD2

Screen: Gene inhibition decreases fitness in K-562
inhibition of hit genes results in decreased fitness
Cells: K-562 (Chronic Myeloid Leukemia Cell Line)
Setup: Timecourse, 10 Days
Phenotype: cell proliferation
